CCT-031374
Homo sapiens, Harmonizome dataset LINCS L1000 CMAP Chemical Perturbation Consensus Signatures

Set type: small molecule perturbation
Association: gene-small molecule associations by differential expression of gene following small molecule perturbation
Measurement: gene expression by L1000 assay

Increased expression (13):
INSIG1 GNPDA1 HMGCS1 MSMO1 NPC1 SQLE LSS SCD FDPS FDFT1 DHCR7 MVD ERG28
